Genes Up-Regulated In Corpus Callosum Of BACHD Vs WT Mice PMID31015293
Mus musculus, Enrichr library HDSigDB Mouse 2021

Study: PMID:31015293
Set type: gene signatures collected for Huntington's disease research
Resource: https://www.hdinhd.org/

Genes (43):
- Abcg4 (ATP binding cassette subfamily G member 4)
- Adgrb2 (adhesion G protein-coupled receptor B2)
- Adgrl1 (adhesion G protein-coupled receptor L1)
- Agap2 (ArfGAP with GTPase domain, ankyrin repeat and PH domain 2)
- Ahdc1 (AT hook, DNA binding motif, containing 1)
- Arhgef17 (Rho guanine nucleotide exchange factor 17)
- Arhgef4 (Rho guanine nucleotide exchange factor 4)
- Baiap2 (brain-specific angiogenesis inhibitor 1-associated protein 2)
- Camk2a (calcium/calmodulin-dependent protein kinase II alpha)
- Celsr2 (cadherin, EGF LAG seven-pass G-type receptor 2)
- Celsr3 (cadherin, EGF LAG seven-pass G-type receptor 3)
- Clec16a (C-type lectin domain family 16, member A)
- Clstn1 (calsyntenin 1)
- Crtc1 (CREB regulated transcription coactivator 1)
- Fgfr3 (fibroblast growth factor receptor 3)
- Gpr107 (G protein-coupled receptor 107)
- Grin1 (glutamate receptor, ionotropic, NMDA1 (zeta 1))
- Hk1 (hexokinase 1)
- Iqsec3 (IQ motif and Sec7 domain 3)
- Jph3 (junctophilin 3)
- Kcnab2 (potassium voltage-gated channel, shaker-related subfamily, beta member 2)
- Lrrc59 (leucine rich repeat containing 59)
- Mapk8ip2 (mitogen-activated protein kinase 8 interacting protein 2)
- Mast2 (microtubule associated serine/threonine kinase 2)
- Mras (muscle and microspikes RAS)
- Nat8l (N-acetyltransferase 8-like)
- Pacsin1 (protein kinase C and casein kinase substrate in neurons 1)
- Pcdh1 (protocadherin 1)
- Pip5k1c (phosphatidylinositol-4-phosphate 5-kinase, type 1 gamma)
- Pitpnm3 (PITPNM family member 3)
- Plekhg5 (pleckstrin homology and RhoGEF domain containing G5)
- Pou6f1 (POU domain, class 6, transcription factor 1)
- Prkcd (protein kinase C, delta)
- Sema6b (sema domain, transmembrane domain (TM), and cytoplasmic domain, (semaphorin) 6B)
- Shank1 (SH3 and multiple ankyrin repeat domains 1)
- Snph (syntaphilin)
- Spen (spen family transcription repressor)
- Srrm3 (serine/arginine repetitive matrix 3)
- Tbkbp1 (TBK1 binding protein 1)
- Tiam1 (T cell lymphoma invasion and metastasis 1)
- Tmem151b (transmembrane protein 151B)
- Tmem8b (transmembrane protein 8B)
- Zfta (zinc finger translocation associated)
